CPC002 VCAP 6H-pp 1-10.0
Homo sapiens, Enrichr library LINCS L1000 Chem Pert

Set type: genes differentially expressed after treatment with a drug or compound
Resource: https://clue.io/

Up-regulated or higher (16):
HAVCR1, OGFRL1, PTMA, PRDX6, PRDM16, SORBS3, C6orf62, NQO2, NPHP4, DTNA, CAD, IMPDH1, KCNK5, DTX3, COL4A3, LSM14A

Down-regulated or lower (33):
- AKR1C1 (aldo-keto reductase family 1 member C1)
- AKT1 (AKT serine/threonine kinase 1)
- APEH (acylaminoacyl-peptide hydrolase)
- APOC4 (apolipoprotein C4)
- APOD (apolipoprotein D)
- APOE (apolipoprotein E)
- ARHGEF3 (Rho guanine nucleotide exchange factor 3)
- ASGR2 (asialoglycoprotein receptor 2)
- ASH1L (ASH1 like histone lysine methyltransferase)
- ATP2C1 (ATPase secretory pathway Ca2+ transporting 1)
- BRCA2 (BRCA2 DNA repair associated)
- CASKIN2 (CASK interacting protein 2)
- CASP6 (caspase 6)
- CCDC144A (coiled-coil domain containing 144A)
- CDKN2D (cyclin dependent kinase inhibitor 2D)
- CHRNA4 (cholinergic receptor nicotinic alpha 4 subunit)
- DDX19A (DEAD-box helicase 19A)
- EML3 (EMAP like 3)
- FAM13A (family with sequence similarity 13 member A)
- FEZ2 (fasciculation and elongation protein zeta 2)
- GABRA6 (gamma-aminobutyric acid type A receptor subunit alpha6)
- GTF2E2 (general transcription factor IIE subunit 2)
- GYS1 (glycogen synthase 1)
- HLF (HLF transcription factor, PAR bZIP family member)
- HNRNPH2 (heterogeneous nuclear ribonucleoprotein H2)
- KRT10 (keratin 10)
- LINC00588 (long independently transcribed non-coding RNA 588)
- NUP133 (nucleoporin 133)
- NUP93 (nucleoporin 93)
- PIGB (phosphatidylinositol glycan anchor biosynthesis class B)
- PLS1 (plastin 1)
- RAB27A (RAB27A, member RAS oncogene family)
- SNRPD3 (small nuclear ribonucleoprotein D3 polypeptide)
